Organism: Homo sapiens
Source: DSigDB
Evidence: expression signature from Connectivity Map microarrays

Down in HL60 cells (1049):
ABCC5, ABCF2, ABHD17A, ACBD3, ACLY, ACO2, ACSL3, ACTN1, ADAR, ADIPOR2, ADM, ADNP, ADORA2B, ADRM1, AFF1, AFG2B, AGO1, AGPAT5, AHCYL1, AHSA1, AIF1, AKAP17A, AKR7A2, ALAS1, ALG6,
ALG9, ALOX5, AMMECR1, ANAPC5, ANGEL2, ANKMY2, ANKRD27, ANXA1, ANXA4, APEH, API5, APRT, APTX, ARFIP2, ARID1A, ARIH1, ARK2N, ARL1, ARL6IP4, ARMC1, ARMCX5, ARPC4, ARPP19, ASF1A, ASNSD1,
ATG5, ATG7, ATMIN, ATP2A2, ATR, ATRAID, AZU1, B4GALT5, BAG1, BAG2, BAG5, BANF1, BARD1, BBLN, BCAP31, BCAT2, BCCIP, BCKDK, BCL2, BCS1L, BDH1, BICD2, BID, BIRC5, BLCAP,
BLTP2, BLVRA, BNIP3, BOLA2, BOLA2B, BOP1, BORA, BPTF, BRD2, BRD4, BRD7, BST2, BTAF1, BTG3, BUB1, BUD31, BYSL, C11orf24, C12orf43, C5orf22, C8orf33, CA2, CAB39, CACNA2D3, CAD,
CALR, CAMK2G, CAND1, CAPNS1, CASP1, CASP8, CAT, CBFB, CBR1, CBX5, CCDC22, CCDC47, CCDC51, CCDC86, CCL3, CCL3L1, CCL3L3, CCNA1, CCNB1, CCNH, CCR2, CCT7, CD164, CD33, CD47,
CDC20, CDC23, CDC37, CDC5L, CDCA8, CDK1, CDK19, CDK2, CDK5RAP3, CDKN3, CENPN, CEP63, CFAP20, CFAP298, CFDP1, CHD8, CHFR, CHMP2A, CHMP2B, CHMP4A, CIAO2B, CIAPIN1, CIB1, CIRBP, CISD1,
CLASP2, CLCN3, CLDN22, CLDND1, CLK3, CLK4, CLPP, CLTB, CNOT9, CNPY2, COCH, COG2, COMMD4, COPS6, COPS8, COQ9, COX17, COX7C, CPD, CPSF6, CPT2, CRKL, CRYZ, CRYZL1, CSE1L,
CSNK1A1, CSNK1D, CSNK2A1, CTBP1, CTBP2, CTPS1, CTR9, CUL1, CUL3, CUL4A, CUTC, CXXC1, CYP51A1, CYTIP, CZIB, DAG1, DCAF7, DCP1A, DCTD, DCXR, DDX11, DDX17, DDX19A, DDX19B, DDX23,
DDX28, DDX39A, DDX41, DDX56, DERA, DESI2, DGAT1, DGUOK, DHCR24, DHCR7, DHX30, DIAPH2, DLAT, DNA2, DNAAF2, DNAAF5, DNAJA1, DNAJB1, DNAJB6, DNAJC8, DNM1, DNM1L, DNPEP, DPAGT1, DPH3P1,
DPM3, DPP3, DPP8, DR1, DSCC1, DSTN, DTNA, DTYMK, DUSP11, DVL2, DYNC1H1, DYNLL1, DYNLRB1, DYRK4, E2F6, EBP, ECPAS, EDF1, EDRF1, EFR3A, EHMT2, EIF1AX, EIF2B3, EIF2D, EIF2S1,
EIF3B, EIF4E2, EIF4G1, EIF4G3, EIF5A, EIF5B, ELAVL1, ELOVL1, EMC3, EMC8, EMG1, ENDOG, ENOPH1, ENOSF1, ENSA, ENTPD4, EOLA1, EOLA2, ERAL1, ERI3, ESPL1, ETNK1, EXOC7, EXOSC10, EXOSC2,
EXOSC4, EZR, FABP5, FADS1, FAH, FAM13B, FAM3C, FAM8A1, FAR2, FARSA, FASN, FASTKD2, FASTKD3, FBXO11, FBXO28, FBXO7, FBXO9, FBXW2, FCGR1A, FCGR1BP, FCGR1CP, FDFT1, FEN1, FEZ2, FIBP,
FIG4, FIS1, FKBP4, FLII, FMC1-LUC7L2, FOCAD, FOXM1, FOXO3, FRYL, FTSJ3, FXN, GAL, GALC, GALNT1, GANAB, GART, GATAD1, GATD3, GCAT, GCDH, GEMIN4, GEMIN6, GET1, GFPT1, GGT1,
GGT2P, GGTLC2, GIT2, GJA9, GJA9-MYCBP, GLA, GLG1, GLMN, GMFB, GNB5, GNE, GNL3L, GOLM1, GOLT1B, GORASP2, GOSR1, GPATCH8, GPBP1L1, GPHRA, GPHRB, GPR107, GPR18, GRPEL1, GRSF1, GRWD1,
GTF2H1, GTF2H5, GTF3C2, GTF3C3, GTSE1, GUSBP3, GUSBP9, H1-10, H2AZ2, HAUS4, HCCS, HELLS, HELZ, HERC1, HGF, HHEX, HMG20B, HMGCR, HS2ST1, HSD17B4, HSPA1A, HSPA1B, HSPA4, HSPA8, HSPB1,
HSPH1, HTATIP2, HTRA2, ICAM3, ICE1, IDE, IDH3A, IDH3B, IDI1, IFT25, IMPA2, ING1, ING2, ING3, INTS12, INTS5, INTS7, IPO7, IQGAP1, ISG20L2, IVNS1ABP, JAG2, JAK1, JARID2, JMJD6,
KAT5, KATNA1, KCTD5, KCTD7, KDM1A, KDM3A, KDM5A, KIAA0232, KIAA0930, KIDINS220, KIF2A, KIF2C, KIF4A, KLHDC10, KLHDC2, KLHL7, KNTC1, KPNA1, KPNA3, KPNA6, KXD1, LAMC1, LAMP2, LAMTOR2, LAMTOR3,
LARP1, LARS2, LDLR, LEPROTL1, LGALS8, LIPT1, LMNB2, LOC100653061, LOC101060373, LOC101060521, LOC441155, LOC613037, LPIN1, LPL, LRP8, LRRC47, LRRC59, LRRC8B, LRRD1, LSG1, LSM1, LSM12, LSM14A, LSM2, LSM3,
LSM4, LSM7, LTA4H, LUC7L2, LYRM4, LYSET, M6PR, MACF1, MACROH2A1, MAFF, MAGOH, MALT1, MAN2A1, MAP2K2, MAP3K11, MAP3K4, MAP3K7, MAP4K4, MAP7D1, MAPRE1, MAZ, MCAT, MCCC1, MCM3, MCM3AP,
MCM4, MCUR1, MDN1, MEA1, MED16, MED21, MED24, MEF2A, MEIS2, METTL1, METTL22, METTL3, MFAP3, MFHAS1, MFNG, MGAT2, MIEF1, MIR1236, MIR1908, MIR3656, MIR4691, MIR4707, MLXIP, MON1B, MPHOSPH6,
MRPL15, MRPL16, MRPL17, MRPL22, MRPL34, MRPL35, MRPL4, MRPL40, MRPL42, MRPS12, MRPS17, MRPS28, MRPS31, MRPS34, MRPS7, MRTO4, MSH2, MSH6, MSMO1, MSRB1, MSTO1, MSTO2P, MTCH2, MTDH, MTF2,
MTHFD1, MTMR4, MTPAP, MTREX, MYCBP, MYH9, MYL6B, MYOF, N4BP1, NAA16, NAA35, NACC2, NAGA, NAPA, NARS2, NAV3, NCAPD2, NCBP2, NDC1, NDUFA10, NDUFA13, NDUFA8, NDUFAF1, NDUFB7, NDUFS1,
NDUFS6, NDUFS7, NDUFS8, NDUFV1, NDUFV2, NEK4, NELFB, NELFE, NENF, NETO2, NFATC3, NFKB1, NFU1, NGRN, NIPBL, NIT2, NKAPD1, NKTR, NME4, NNT, NOC2L, NOC3L, NOL6, NOL8, NOLC1,
NOMO1, NOMO2, NOMO3, NOP16, NPEPPS, NPIPB11, NPIPB3, NPIPB4, NPIPB5, NRAS, NRBF2, NREP, NSD2, NSDHL, NSF, NSFL1C, NT5DC2, NUBP2, NUDT1, NUDT21, NUP50, NUP62, NUP85, NUP88, NUP98,
NUSAP1, NUTF2, NVL, NXF1, OAT, ODC1, OGFOD1, OPN3, ORC5, ORMDL2, OTUB1, P2RX5-TAX1BP3, PAGR1, PAIP1, PAK2, PALM2AKAP2, PAM16, PAXBP1, PCGF1, PDCD11, PDCD6, PDCL3, PDCL3P4, PDIA5, PDIA6,
PDS5B, PDSS1, PDXK, PEBP1, PEDS1, PEDS1-UBE2V1, PELO, PEX2, PEX3, PFDN6, PFKM, PFKP, PGLS, PGRMC1, PHB1, PHKG2, PI4KA, PIGF, PIK3C3, PIK3CB, PIK3R4, PIN1, PIP4K2A, PLAA, PLAGL1,
PLEKHB2, PLIN2, PLOD3, PLPBP, PLXNB2, PMS1, PNO1, PNPLA6, POLR2E, POLR2H, POLR2I, POLR2J, POLR2K, POLR2L, POLR3E, POLR3K, POLRMT, PON2, POP5, POP7, PPAN, PPAN-P2RY11, PPIB, PPIE, PPP1R10,
PPP1R14B, PPP1R2, PPP1R7, PPP2CA, PPP2R3C, PPP3CA, PQBP1, PRC1, PRDX1, PRDX2, PREB, PRIM1, PRKAR2B, PRKCB, PRKCD, PRKCSH, PRKDC, PRKRA, PRMT3, PRORP, PRPF3, PRPF4, PRPF8, PRPS1, PRPS2,
PRRC2A, PRRC2C, PRTN3, PSEN1, PSENEN, PSMA2, PSMB10, PSMB6, PSMB8, PSMB9, PSMD1, PSMD11, PSMD12, PSMD13, PSMD14, PSMD2, PSMD6, PSME3, PSME4, PSMF1, PSPC1, PSTPIP2, PTGER4, PTPN11, PTS,
PUDP, PUF60, PURA, PWP1, PWP2, QKI, QRSL1, RAB21, RAB2A, RAB31, RAB5B, RAB7A, RAB8A, RAB9A, RABEP2, RABGAP1, RABGAP1L, RABGEF1, RAE1, RANBP2, RANBP6, RAP2C, RAPGEF2, RASGRP2, RBBP6,
RBM10, RBM15, RBM42, RBM4B, RBMS1, RBMX2, RCOR1, RDX, REEP5, RER1, REV3L, REX1BD, REXO2, RFC5, RFK, RFXANK, RGS2, RIDA, RIOX2, RIT1, RMC1, RNASEH1, RNF111, RNF115, RNF34,
RNF7, RNMT, RPIA, RPL37A, RPP40, RRAGC, RREB1, RRN3, RRP15, RRP7A, RRP8, RSAD1, RSBN1, RSL1D1, RSRC1, RSRC2, RTCB, RUVBL2, RXYLT1, RYBP, S100A12, S100A6, SAC3D1, SAE1, SAMM50,
SART3, SAT1, SATB2, SC5D, SCML2, SCO2, SCP2, SCRIB, SDF2L1, SDF4, SEC23B, SEC23IP, SEC31A, SEC62, SERPINB1, SERTAD2, SETD5, SF1, SF3A2, SF3A3, SF3B5, SH3BGRL3, SH3GLB1, SHOC2, SINHCAF,
SIVA1, SKP1, SLC19A2, SLC25A32, SLC25A46, SLC2A14, SLC2A3, SLC35E1, SLC39A14, SLC39A6, SLC39A8, SLC4A1AP, SLC7A1, SLC9A6, SLIRP, SMAD2, SMARCA2, SMARCA4, SMC4, SMG7, SMG8, SMYD2, SNAPC5, SNF8, SNORA29,
SNORD14C, SNORD14D, SNRNP25, SNRNP70, SNW1, SNX4, SOBP, SORD, SOX4, SPG21, SPP1, SPTAN1, SPTBN1, SQLE, SREK1, SRM, SRP54, SRRM1, SRSF10, SRSF4, SRSF6, SRSF7, SSRP1, ST13, STAU1,
STOML2, STRA13, STX8, SUPT7L, SYK, SYNCRIP, SYPL1, TACO1, TARP, TAX1BP3, TBCB, TBP, TBPL1, TCF3, TCFL5, TCP1, TDG, TECR, TENT5A, TERF1, TFAM, TFB2M, TFDP2, TGDS, TGOLN2,
THEMIS2, THOC6, THOP1, TIMCC, TIMM10, TIMM13, TIMP1, TIPIN, TM2D3, TM9SF1, TM9SF2, TMEM109, TMEM135, TMEM147, TMEM208, TMEM243, TMEM33, TMEM87A, TMEM97, TMX2, TNPO1, TNPO2, TNPO3, TNS3, TOB2,
TOR1AIP1, TOR3A, TPGS2, TPI1, TPX2, TRAPPC12, TRAPPC2L, TRAPPC4, TRGC2, TRIAP1, TRIB1, TRIM14, TRIM27, TRIM28, TRIM33, TRIM44, TRIP13, TRIT1, TRMT61B, TRRAP, TSLIG3A, TSN, TSR1, TST, TTC19,
TTC27, TTC3, TTC3P1, TTLL12, TUBB4B, TUBG1, TUFM, TWNK, TXNDC15, U2SURP, UAP1, UBA1, UBAC1, UBAP2L, UBE2B, UBE2D2, UBE2G1, UBE2H, UBE2J1, UBE2L3, UBE2M, UBE2Q1, UBE2V1, UBR4, UBR7,
UBXN7, UCKL1, UFD1, UMPS, UNC50, UPF2, URB1, URI1, USP24, USP33, USP4, UTP14C, UTP18, UTP25, VAMP3, VAPB, VARS1, VCL, VCP, VDAC1, VPS13B, VPS28, VPS37B, VPS51, VRK1,
VSIG4, WAPL, WARS2, WBP4, WDFY3, WDR13, WDR18, WDR46, WDR59, WDR74, WIPI2, WIZ, WT1, WWC2, WWP1, XPNPEP1, XRCC5, YBX3, YIPF5, YTHDC1, YTHDF1, YWHAH, ZC3H11A, ZC3H13, ZC3HAV1,
ZCCHC2, ZDHHC4, ZDHHC7, ZFC3H1, ZFP36L2, ZNF106, ZNF143, ZNF195, ZNF266, ZNF281, ZNF384, ZNF410, ZNF430, ZNF516, ZNF593, ZNF706, ZNHIT3, ZNHIT6, ZNRD2, ZPR1, ZPR1P1, ZW10, ZWILCH, ZZEF1

Up in HL60 cells (289):
KRT3, TEDAR, PYY2, MRC2, ZDHHC11, RTEL1-TNFRSF6B, RAMP1, FZR1, PSEN2, PLCG1, CDK18, CIRSR, GP1BB, SLC12A4, LOC100287590, EPN2, GBX2, DRD2, PFKFB4, LAMA2, MAPK8IP3, ST6GALNAC4, DNAJC4, TMPRSS4, DBP,
CACNA1F, KCNQ1DN, KCNK10, RPS4XP3, PVR, RRAD, ZNF205, MTARC2, KCNF1, DUX4L8, BAHD1, COX6B1P3, MAG, HOXC4, TUT1, ZNF444, CGB3, SNCAIP, DUX4L7, NRG1, TTC39A, SS18, STMN2, THBS1, ACTL7B,
PTCRA, ADD1, CGB7, MDK, IGKC, CHD5, CD79B, SOX15, PELP1, GIT1, PPP2R2B, EPOR, DUX4L4, DUX4L2, VPS9D1, DXO, IDS, ALS2CL, ZC3H7B, PSPN, GNAS, LILRA6, PTGDR2, HAB1, CACNA1A,
RTEL1, GJB1, GTPBP1, MAP1A, IQSEC1, LILRB3, SSX3, ZNF688, TSPY1, DUX4L5, ALOX5, CTH, CCL27, ATF5, SIT1, IGLV3-19, PLCB3, ARHGAP44, AEBP1, PNMT, PMS2P5, RHD, KLHL29, ITGA2B, SLC8A2,
PHF7, IGH, SEMA4G, FGF22, RARA, SEPT5-GP1BB, CGB5, PART1, PCDH1, WFDC8, ABO, TRAPPC9, TPM2, HDLBP, RAB3IL1, KLK2, HNRNPA1P31, HOXA10, EPB41L1, TMEM259, TRIM31, FLT3LG, CHPF, GNAO1, DLX2,
HOXD9, ALDOAP2, MYBPC3, PGGHG, L3MBTL1, PDLIM4, H1-1, NKX2-1, DUX3, CIAO3, ZDHHC11B, KRT15, INTS1, VRTN, IL3RA, SNCA, BIRC7, PSMD4, SCNN1A, MEG3, DUX4L3, SFTPD, TTC38, CEMP1, POLR3G,
GOLIM4, PRB1, ZP2, CDHR5, GOLGA8A, RHCG, APOBEC3F, PRH2, ABCA7, PDGFRA, MRTFA, SPAG8, PRB3, GPC1, SEPTIN5, RAB40B, GAB1, TNXB, IGF1, DUX4L6, CGB8, WHRN, TBXA2R, HRH2, MORN1,
TTLL5, RAB2A, CYP2D6, GNL1, ADORA1, SYNDIG1, PMS2P6, GRIK1, NCAM1, PRB4, IGF2-AS, HIC2, SPATA2L, CCKBR, PARVB, MADCAM1, DYNC1I1, SLC12A3, TLX2, PLAAT2, MKRN7P, MAP1LC3C, VPS45, COL18A1, SYDE1,
DES, MFGE8, PLCH2, PLCL2, MUC5AC, NCAN, CD209, SPTB, GRIK5, PLEK2, NR2E3, ERG28, TCF20, PRH1, DUX4, CSF1, CD3D, LOC100507630, KANK2, FGFR2, SBNO2, MAPRE3, CLTA, HEY1, PLCB1,
DAPK2, NUP214, CD300A, MAGI1, NNMT, MAF, KDM4B, DSPP, LDB3, CPN2, DTX2, GYPB, SLC1A2, GLP1R, NUPR1, LCN1, CC2D1A, LOC79999, DNAH9, FGF18, LTBP4, CCL24, SELENBP1, LILRA4, AMN,
SSX2, PRH1-PRR4, BARX2, IGHD, FGFR1, CTAG2, LPCAT4, P3H3, PMS2P1, CACNG3, MYRF, NMUR1, HAMP, DOHH, MYH14, LOC441259, ATF6B, SCT, EPN2-IT1, TNNC1, CFAP410, IGSF9B, HTR7, KCNJ5, SLC26A1,
RNF185-AS1, VGF, SLC6A11, SSX2B, SFN, RANBP1, PALM, ZFPL1, UBE2V2P3, CPM, MED27, KIF1C, NGB, PTGER3

Down in PC3 cells (95):
- FKBP1A (FKBP prolyl isomerase 1A)
- DDX3X (DEAD-box helicase 3 X-linked)
- APLP2 (amyloid beta precursor like protein 2)
- HNRNPC (heterogeneous nuclear ribonucleoprotein C)
- GDI2 (GDP dissociation inhibitor 2)
- TMPO (thymopoietin)
- CTNND1 (catenin delta 1)
- ACTB (actin beta)
- PRKDC (protein kinase, DNA-activated, catalytic subunit)
- CALR (calreticulin)
- UBA6 (ubiquitin like modifier activating enzyme 6)
- PXN (paxillin)
- EXOC5 (exocyst complex component 5)
- BCL2L1 (BCL2 like 1)
- CCN1 (cellular communication network factor 1)
- EEF1A2 (eukaryotic translation elongation factor 1 alpha 2)
- RAB2A (RAB2A, member RAS oncogene family)
- PRKAR1A (protein kinase cAMP-dependent type I regulatory subunit alpha)
- ANAPC5 (anaphase promoting complex subunit 5)
- FARSA (phenylalanyl-tRNA synthetase subunit alpha)
- FCF1 (FCF1 rRNA-processing protein)
- CHM (CHM Rab escort protein)
- GLUL (glutamate-ammonia ligase)
- MTMR1 (myotubularin related protein 1)
- NSD2 (nuclear receptor binding SET domain protein 2)
- PTMS (parathymosin)
- ANP32A (acidic nuclear phosphoprotein 32 family member A)
- ADK (adenosine kinase)
- DDA1 (DET1 and DDB1 associated 1)
- EFCAB14 (EF-hand calcium binding domain 14)
- CANX (calnexin)
- ATP6V1C1 (ATPase H+ transporting V1 subunit C1)
- ATP6V1A (ATPase H+ transporting V1 subunit A)
- SLC16A1 (solute carrier family 16 member 1)
- COPE (coat protein complex I subunit epsilon)
- CLPTM1 (CLPTM1 regulator of GABA type A receptor forward trafficking)
- TAF9B (TATA-box binding protein associated factor 9b)
- HSP90AB1 (heat shock protein 90 alpha family class B member 1)
- RAB6A (RAB6A, member RAS oncogene family)
- PKM (pyruvate kinase M1/2)
- MET (MET proto-oncogene, receptor tyrosine kinase)
- OSMR (oncostatin M receptor)
- BUB1 (BUB1 mitotic checkpoint serine/threonine kinase)
- PPP2R5D (protein phosphatase 2 regulatory subunit B'delta)
- SENP2 (SUMO specific peptidase 2)
- MAT2A (methionine adenosyltransferase 2A)
- SEC23A (SEC23 homolog A, COPII component)
- BHLHE40 (basic helix-loop-helix family member e40)
- TFDP1 (transcription factor Dp-1)
- CLIC4 (CLIC family member 4)
- EXOSC2 (exosome component 2)
- ASPH (aspartate beta-hydroxylase)
- SLC29A1 (solute carrier family 29 member 1 (Augustine blood group))
- CEP57 (centrosomal protein 57)
- PA2G4 (proliferation-associated 2G4)
- PFN1 (profilin 1)
- LYPLA1 (lysophospholipase 1)
- TLN1 (talin 1)
- PICALM (phosphatidylinositol binding clathrin assembly protein)
- TMX2-CTNND1 (TMX2-CTNND1 readthrough (NMD candidate))
- APP (amyloid beta precursor protein)
- PSEN1 (presenilin 1)
- PRP4K (pre-mRNA processing factor kinase PRP4K)
- KLHL20 (kelch like family member 20)
- HP1BP3 (heterochromatin protein 1 binding protein 3)
- LSM7 (LSM7 homolog, U6 small nuclear RNA and mRNA degradation associated)
- RDX (radixin)
- YWHAZ (tyrosine 3-monooxygenase/tryptophan 5-monooxygenase activation protein zeta)
- TSN (translin)
- UBTF (upstream binding transcription factor)
- RPS6 (ribosomal protein S6)
- SNAP23 (synaptosome associated protein 23)
- MSH6 (mutS homolog 6)
- SKP2 (S-phase kinase associated protein 2)
- TAF15 (TATA-box binding protein associated factor 15)
- YWHAE (tyrosine 3-monooxygenase/tryptophan 5-monooxygenase activation protein epsilon)
- SCAMP1 (secretory carrier membrane protein 1)
- IGFBP4 (insulin like growth factor binding protein 4)
- MAX (MYC associated transcriptional regulator X)
- LDLR (low density lipoprotein receptor)
- PSMC3 (proteasome 26S subunit, ATPase 3)
- PLOD2 (procollagen-lysine,2-oxoglutarate 5-dioxygenase 2)
- HMGA1 (high mobility group AT-hook 1)
- UBE4B (ubiquitination factor E4B)
- PTK2 (protein tyrosine kinase 2)
- PHTF2 (putative homeodomain transcription factor 2)
- TRAM1 (translocation associated membrane protein 1)
- ARF3 (ARF GTPase 3)
- CXCL8 (C-X-C motif chemokine ligand 8)
- CALU (calumenin)
- DCTN1 (dynactin subunit 1)
- TMED2 (transmembrane p24 trafficking protein 2)
- PHLDA1 (pleckstrin homology like domain family A member 1)
- OCRL (OCRL inositol polyphosphate-5-phosphatase)
- CCNE2 (cyclin E2)

Up in PC3 cells (67):
GRSF1, MCM9, RPL38, RPL37A, HSP90B1, TCF3, CDKN1C, EEF1D, MCL1, DND1, NMT2, NUCKS1, ANKRD12, VDAC3, TMCO6, PDGFA, ALMS1, NOP16, RPL27A, RGL1, SNRPE, EIF5B, CARMIL1, EEF1E1, CCPG1,
ZNF112, ANKRA2, EBP, DZANK1, MAGT1, SKI, TRAM1, RPAIN, RAB2A, NOP14-AS1, ENO1, EIF4B, RPS11, RPL14, DNAAF4-CCPG1, SAP30, CEP350, RPS10, SIDT2, APLP2, PTGER4, COX5B, IK, PMCH, ATP6V0E1,
H3-3A, FGFR2, FBXO11, PGK1, NPEPPS, GUK1, RHEB, PRRC2C, RPLP2, SLC3A1, TFG, ARG2, IER3IP1, AKT3, GGCX, TXN, MRPL52

Compound: chlortetracycline
